D1 Energy Dissipation Adiposity GSE104797 1
Mus musculus, Enrichr library RNAseq Automatic GEO Signatures Mouse

Study: GSE104797
Set type: genes differentially expressed between conditions of a GEO RNA-seq study

Up-regulated or higher (250):
3425401B19Rik, Aar2, Abca8a, Abhd18, Acta1, Actn2, Actn3, Adam33, Adamtsl4, Adamtsl5, Adgrd1, Adrb2, Adss1, Ak1, Akap8, Akr1c18, Aldh1a3, Amd1, Ank1, Ankrd23, Anxa3, Anxa8, Apobec2, Appl2, Atp1b2,
Atp2a1, Atp7a, Atxn7l3, AW554918, AW822252, B3galnt2, B3gnt2, Bckdhb, Bicd1, Bmp7, C2cd3, Ca8, Cacna1s, Cadm3, Casq1, Ccdc59, CCL21C, Cdk2, Cdnf, Ckm, Clip4, Cmya5, Col14a1, Colec11, Coro6,
Cpt1b, Crebzf, Crispld1, Csrp3, Cwc27, Dact1, Dact2, Ddx5, Des, Dido1, Dmkn, Dnajb5, Dnajc7, Dop1a, Dpp10, Duox1, Ecscr, Eef1a2, Eif4a2, Eno3, Eps15l1, Erdr1x, Fam133b, Fam171b, Fbxo46,
Fign, Flnc, Foxp1, Fsd1l, Galnt16, Gan, Gas7, Gdpgp1, Gfpt2, Ggnbp1, GM17555, Gm21244, GM21897, Gm37515, Gorasp1, Gprasp1, Gsta4, Gtf2ird2, Gvin2, Hdac4, Hirip3, Hjv, Hspb6, Idua, Ikzf5,
Ints6l, Irak1bp1, Irf4, Irx2, Jag2, Jph2, Klhl41, Ldb3, Lgi2, Lmcd1, Lmod1, Lrp3, Lrrc49, Lsm7, Luc7l, Lyve1, Fez1, Mapk8, Mb, Med4, Met, Metap1d, Mettl28, Mier3, Mllt11,
Mlxipl, Mtrfr, Mtrnr2l7, Mybpc1, Mybpc2, Myh1, Myh2, Myh4, Myl1, Mylk2, Mylk4, Mylpf, Myo18b, Myo19, Myom1, Myoz1, Ncapd3, Neb, Nr2c2, Nrap, Nrcam, Nt5e, Nudt12, Nxpe5, Oas2,
Ogt, Osbpl5, Osr2, Parp2, Pde4dip, Pdlim3, Pdzd11, Pfkm, Pgam2, Phaf1, Phkg1, Phlpp1, Pi16, Pick1, Polg2, Rbp7, Polr2m, Ppl, Ppm1l, Ppp1r12b, Ppp1r15b, Prkaa2, Prkce, Prkg1, Prpf38b,
Psd3, Ptp4a3, Pus1, Pvalb, Pygm, R3hdm1, Rbm4b, Rbm5, Rbmx, Rbpms2, Reck, Rgs4, Rilpl1, Rnf169, Rpgrip1l, Rpl15-ps2, Rpl15-ps6, Rsrp1, Rybp, Ryr1, Samd14, Sbk2, Scn7a, Sema3e, Sema7a,
Sfpq, Sgip1, Sgtb, Sir2l1, Slc4a3, Smyd1, Snhg11, Sox17, Srl, Srsf1, Sugp2, Syngap1, Synm, Tacc2, Taf7, Tcap, Tial1, Tmem175, Tmem38a, Tmem51, Tmod1, Tmtc1, Tnnc2, Tnni2, Tnnt3,
Tpm1, Tpm2, Trim2, Ttbk2, Ttll7, Ttn, Tyw3, Ugdh, Urb1, Usp13, Usp2, Usp42, Utp11, Vegfa, Vmn1r58, Wdr47, Xirp2, Xpa, Yju2, Zfp438, Zfp521, Zfp606, Zfp949, Zfp960, Zscan26

Down-regulated or lower (250):
Lsr, Cope, Nckap1l, Gm9625, Lsm1, Cpne2, Aldh7a1, Ctsb, Lbp, Mogat2, Tmem45b, Tceanc2, Cldn15, Gm8730, Slc48a1, Sh2d4a, Mmp14, Itgb2, Gins2, Smpd1, Gstm6, Hp, Tuba1c, Sod3, Stard13,
Serpinf1, Rps27l, Pdcd5-ps, Prkd1, Serpinh1, Raver2, Klhl13, Nubp1, Ift25, Stard10, Dhfr, Serpina3n, Sparc, N4bp3, Cx3cr1, Klhl25, Vps26c, Lgals3, Ormdl2, Sox4, Ndufaf2, Ccl7, Bcar3, Apoc3, Miso1,
Itm2b, Ubc, Mettl25, Runx1, Cdsn, Hilpda, Col5a2, Tpst2, S1pr2, Ass1, Sart1, Prx, Glyctk, Plekha7, Sh3yl1, Sugp1, Fbxl9, Tmed3, Spop, Pfn1, Psmd10, Galns, Anxa6, Lmo1, Ube2l6,
Vtn, Tfip11, Dhx32, Pex7, Man2b2, Acaa1b, Rfc3, Zfp968-ps, Lgals1, Tax1bp3, Dhcr24, Plpp2, Aldh18a1, Thbs1, Mxra8, Nhsl3, Adgre5, Hapln3, Adam8, Gm43302, Vps37b, Dbr1, Sae1, Ptprf, Spi1,
Nol12, Kyat1, Ucp2, Kcnb1, Tspan31, Cmpk2, Fkbp9, Prdx4, Enpp3, Ddit4, Zfp874a, GM28048, Emc7, Ssc5d, Fads2, Shq1, Tkfc, Spats2l, Tapbp, Htra1, Gm42715, Msra, Col18a1, Ssna1, Lsm5,
Mrpl54, Slfn2, Lhfpl2, Cavin3, Bok, Prmt6, Btc, Gm14288, Dok3, Rtp3, Lrmda, Olfml3, Mettl24, Itgb5, Ogfod3, Ighm, Dap, Gstm2, Kcnj15, Tmem218, Serpina1d, Prkcsh, Ctnnbip1, Sdsl, Csf2ra,
Prdx5, Abcc2, Pole3, RP23-218K15.5, Adam19, Asl, Cuta, Grb14, Chpf, Grk5, Myo1f, Med16, Tril, Sil1, Nucb1, Bud23, Ero1b, Ppif, Pcdhga7, Hars1, Elk3, Diaph1, Hspb1, Aldh3a2, Mcrip1,
Eif2ak4, Eps8l2, Pltp, Gpc1, Pigk, Ralgds, Acap1, Unc5a, Pcna, Npc2, Ehd3, Abcc3, Uxt, Mien1, Gimap9, Lck, Rap1gap2, Mthfd1, Pfkfb4, Prkcd, Mrc2, Lins1, Cystm1, Nrbf2, Apoa1,
Atf6b, Pbld2, Glb1, Fbp1, Man2b1, Mfge8, Ltbr, Capg, C87436, Gm10146, Plekho1, Erbb3, Cdkn1a, Ap2m1-ps, Aplnr, Ephb2, Eef1e1, Hebp2, Enpp2, Aldh1a1, Ttpa, Lgals3bp, Nedd9, Ctsz, Gpx7,
Rara, Med17, Exo5, Itgax, Ebpl, Pld3, GM20388, Rpl15-ps3, Adamts14, Vhl, Pkp1, Iftap, Sardh, Sack1a, Tspan3, Pik3ap1, Cox16, Sfrp5, Cdc42ep1, Aurkaip1, Laptm5, Fam177a2, Rpusd3, Tcf19, Nrm
